Set: Goserelin (acetate)_BT-474
Species: Homo sapiens
Database: Harmonizome dataset Tahoe Therapeutics Tahoe 100M Perturbation Atlas
Description: Goserelin (acetate) perturbation in BT-474 cell line (Tahoe Therapeutics)
Set type: drug perturbation
Association: gene-drug perturbation associations by differential expression of gene following drug perturbation
Measurement: gene expression by RNA-seq

Increased expression (100):
RPL23 HNRNPA2B1 RPS3 HSP90AB1 VMP1 STAT1 ANKRD36C PTMA PRRC2C HNRNPU LUC7L3 SET HSP90AA1 IFI6 RPL19 HSPA8 DSPP RPS6 PDLIM5 ARL6IP1 RPS2 CLTC PNN BZW1 MT2A
NPM1 B2M KTN1 LOC102724023 RBM39 RSRC2 APLP2 ITGA2 RPL26 EZR GPRC5A VEGFA TPM3 MYH9 RPS6KA3 HMGB2 MYL6 RPS12 NRIP1 HNRNPC PRPF40A IGFBP5 ADARB1 PPP1R15A EIF4A2
KIF5B PFDN4 RPL37A RPS8 RPL12 FBXL20 RPL35A BNIP3L NCOA3 YBX3 EXT1 CENPF GOLGA4 MYOF GOLGB1 TAPBP NDRG1 BRD4 CWC25 AKAP9 ANKRD12 CALM2 DNAJC5 VCL BRD2
PARP14 RAD51B AREG CTNNA1 LIMCH1 RPL13A RBM25 CCNL1 PPP2R2A RB1CC1 DSTN EIF4G2 AKAP12 TRA2A SERINC1 HNRNPA1 GBE1 RABGEF1 EIF2AK2 DOCK5 ZNF292 OGA SMARCA5 ANLN KMT2E

Decreased expression (100):
- CATSPERB (catsper channel auxiliary subunit beta)
- ACACA (acetyl-CoA carboxylase alpha)
- TMEM123 (transmembrane protein 123)
- CCND1 (cyclin D1)
- RARRES1 (retinoic acid receptor responder 1)
- PABPC1 (poly(A) binding protein cytoplasmic 1)
- ZMYND8 (zinc finger MYND-type containing 8)
- TRPS1 (transcriptional repressor GATA binding 1)
- CDK12 (cyclin dependent kinase 12)
- SHANK2 (SH3 and multiple ankyrin repeat domains 2)
- SHROOM3 (shroom family member 3)
- FTH1 (ferritin heavy chain 1)
- GMDS (GDP-mannose 4,6-dehydratase)
- HMGCS1 (3-hydroxy-3-methylglutaryl-CoA synthase 1)
- PBX1 (PBX homeobox 1)
- TSC22D2 (TSC22 domain family member 2)
- LASP1 (LIM and SH3 protein 1)
- SLC7A2 (solute carrier family 7 member 2)
- DNAH14 (dynein axonemal heavy chain 14)
- CYP1B1 (cytochrome P450 family 1 subfamily B member 1)
- AGAP1 (ArfGAP with GTPase domain, ankyrin repeat and PH domain 1)
- FADS2 (fatty acid desaturase 2)
- IL1RAPL2 (interleukin 1 receptor accessory protein like 2)
- ACSS2 (acyl-CoA synthetase short chain family member 2)
- KRT7 (keratin 7)
- MLLT6 (MLLT6, PHD finger containing)
- EHMT1 (euchromatic histone lysine methyltransferase 1)
- PSMB3 (proteasome 20S subunit beta 3)
- TC2N (tandem C2 domains, nuclear)
- TENM2 (teneurin transmembrane protein 2)
- YPEL2 (yippee like 2)
- ALDH3B2 (aldehyde dehydrogenase 3 family member B2)
- GAPDH (glyceraldehyde-3-phosphate dehydrogenase)
- TRIO (trio Rho guanine nucleotide exchange factor)
- HS6ST2 (heparan sulfate 6-O-sulfotransferase 2)
- NCOA6 (nuclear receptor coactivator 6)
- DLG1 (discs large MAGUK scaffold protein 1)
- RUNX1 (RUNX family transcription factor 1)
- CSNK1A1 (casein kinase 1 alpha 1)
- NEDD4L (NEDD4 like E3 ubiquitin protein ligase)
- GDPD1 (glycerophosphodiester phosphodiesterase domain containing 1)
- NAALADL2 (N-acetylated alpha-linked acidic dipeptidase like 2)
- ZNF652 (zinc finger protein 652)
- ARID5B (AT-rich interaction domain 5B)
- ATP1A4 (ATPase Na+/K+ transporting subunit alpha 4)
- PPDPF (pancreatic progenitor cell differentiation and proliferation factor)
- FASN (fatty acid synthase)
- TRAPPC9 (trafficking protein particle complex subunit 9)
- SOX4 (SRY-box transcription factor 4)
- MUC6 (mucin 6, oligomeric mucus/gel-forming (gene/pseudogene))
- STAU1 (staufen double-stranded RNA binding protein 1)
- ACSL1 (acyl-CoA synthetase long chain family member 1)
- LMAN1 (lectin, mannose binding 1)
- UGCG (UDP-glucose ceramide glucosyltransferase)
- UQCC1 (ubiquinol-cytochrome c reductase complex assembly factor 1)
- TMSB10 (thymosin beta 10)
- TUBB (tubulin beta class I)
- SPTSSA (serine palmitoyltransferase small subunit A)
- EGLN3 (egl-9 family hypoxia inducible factor 3)
- KAZN (kazrin, periplakin interacting protein)
- VDAC1 (voltage dependent anion channel 1)
- LRP1B (LDL receptor related protein 1B)
- CCNI (cyclin I)
- PKM (pyruvate kinase M1/2)
- DPYD (dihydropyrimidine dehydrogenase)
- TTC6 (tetratricopeptide repeat domain 6)
- DENND1A (DENN domain containing 1A)
- CD24 (CD24 molecule)
- LY6E (lymphocyte antigen 6 family member E)
- SMIM14 (small integral membrane protein 14)
- ARF1 (ARF GTPase 1)
- NDUFAF6 (NADH:ubiquinone oxidoreductase complex assembly factor 6)
- ERGIC1 (endoplasmic reticulum-golgi intermediate compartment 1)
- SEPTIN11 (septin 11)
- P4HB (prolyl 4-hydroxylase subunit beta)
- ACSL3 (acyl-CoA synthetase long chain family member 3)
- NFIA (nuclear factor I A)
- EEF2 (eukaryotic translation elongation factor 2)
- UBE2V1 (ubiquitin conjugating enzyme E2 V1)
- PIK3R3 (phosphoinositide-3-kinase regulatory subunit 3)
- RPS24 (ribosomal protein S24)
- ST3GAL1 (ST3 beta-galactoside alpha-2,3-sialyltransferase 1)
- DHRSX (dehydrogenase/reductase X-linked)
- MACROD1 (mono-ADP ribosylhydrolase 1)
- TOB1 (transducer of ERBB2, 1)
- STOM (stomatin)
- ZNF609 (zinc finger protein 609)
- RPS16 (ribosomal protein S16)
- NCAM2 (neural cell adhesion molecule 2)
- CEACAM6 (CEA cell adhesion molecule 6)
- BLTP2 (bridge-like lipid transfer protein family member 2)
- AGO2 (argonaute RISC catalytic component 2)
- FSTL4 (follistatin like 4)
- BCAS1 (brain enriched myelin associated protein 1)
- ATF6 (activating transcription factor 6)
- TBL1XR1 (TBL1X/Y related 1)
- TFRC (transferrin receptor)
- TUBA1B (tubulin alpha 1b)
- SLC24A3 (solute carrier family 24 member 3)
- C6orf132 (chromosome 6 open reading frame 132)
